Gene list: FZD2 knockdown 96h HEPG2
Species: Homo sapiens
Database: Enrichr library L1000 Kinase and GPCR Perturbations
Set type: genes differentially expressed after knockdown, knockout, mutation or overexpression of the named gene
Resource: https://clue.io/

Up-regulated or higher (300):
AAMDC, ACHE, ACSBG2, ACSL6, ACSM1, ADAMTS13, ADAMTS6, ADCYAP1R1, ADORA3, ADRB3, AKT2, ALDH7A1, ALLC, ANKRD34C, ANP32A-IT1, ASIC1, ATG12, ATG16L1, ATP8B3, ATPAF2, BCHE, BNC1, BRD7P3, BTBD18, CACNA1B,
CACNB2, CACNG5, CBX5, CCDC57, CCZ1, CCZ1B, CD33, CDH13, CDK19, CEP41, CFAP45, CHN1, CHRND, CLP1, COPE, COX7A2, CPQ, CRTC3, CRYGB, CSNK1G1, CTAG2, CTNNBIP1, CXCR1, CYP11A1, CYP2E1,
CYP2U1, CYP4F2, CYSLTR2, CYTIP, DBP, DCAF4, DCTN4, DDX42, DENND6B, DGCR6L, DHRS12, DNAH3, DNAH6, DNAH9, DNAJB6, DOP1B, DRD2, ECI1, EIF4G3, EMX1, EPB41L4A, EPB41L5, EPM2A, ERI2, ERICH1,
ESPN, FAIM, FAM153A, FAM174C, FAM215A, FAM90A1, FBXL8, FBXO24, FBXO41, FGF22, FGF5, FNDC3B, FOXJ3, FOXN3-AS2, FTO, GALNT3, GALR3, GJB5, GJD2, GK2, GLP1R, GNAT2, GNB1L, GNG10, GNL1,
GOLGA1, GPN2, GPR137, GPR157, GPR75, GSN-AS1, GTF3C4, HCG4B, HCRTR2, HES1, HLA-DRA, HOXA3, HOXA4, HOXD1, HPRT1, HR44, HSD3B2, HSPB3, HTR4, HYDIN, IBA57, IDUA, IFNA7, IFT27, IL9R,
IMP4, INHA, ITGAM, JAK3, JAKMIP2, JHY, JTB, KATNIP, KDM5A, KIAA1654, KIR2DL1, KIR3DL1, KLF12, KLF15, KLKB1, KRI1, LEMD3, LINC01711, LOC100131825, LOC100505870, LOC92249, LRRC36, LUZP4, MAGEA4, MAGI2,
MAP2K5, MAP9, MAPK8, MARCHF2, MC5R, MGC2889, MKNK1, MKS1, MMP27, MPC2, MRPL16, MT3, MTNR1B, MYO7A, NAP1L2, NAXD, NBR2, NCDN, NCR1, NHLH2, NIPA2, NKX3-2, NOCT, NOD1, NOS1,
NOVA2, NPAP1, NPIPB3, NPM3, NPVF, NRIP2, OAZ3, OCLM, OGA, OLIG2, OPLAH, OPRL1, OR10H1, OR1A2, OR1F2P, OR1G1, OR51E2, OR6A2, OR7E19P, OXCT2, P2RX2, PARP1, PBXIP1, PCBP3, PCDH1,
PCDHGA8, PDE4DIP, PDE6B, PID1, PKD2, PKLR, PLCB2, PNRC1, POGZ, POLQ, POU4F3, PPP1R12B, PRDM9, PRKAB2, PRKCG, PRLR, PRR11, PRRC2B, PSG11, PSKH1, PTTG3P, RAB4B, RANBP3, RCC1, REG3A,
RFPL3, RGS3, RNF185, ROBO4, RPH3A, RPS14P3, RRH, SCAND2P, SCN10A, SH2B1, SH2D3C, SH3GLB1, SHMT1, SIK2, SIRT5, SLC16A8, SLC30A3, SLC35E1, SLC66A3, SMC3, SNAPC4, SND1-IT1, SPR, SPTB, SRD5A2,
ST20, SURF1, SYNJ2, SYT12, TACR1, TAS2R16, TBC1D29P, TBC1D9B, TBX10, TCEAL2, TCF20, TDRD12, TGM4, THOC6, TIAM2, TMCO6, TMEM238L, TMEM8B, TNFAIP6, TPD52L1, TRAPPC6A, TRAPPC9, TRIM15, TRMT61A, TTK,
ULK1, UNC45A, UNKL, USP21, VPS11, WRNIP1, XPNPEP3, ZBTB22, ZFAND6, ZMAT4, ZMYM1, ZNF10, ZNF219, ZNF221, ZNF257, ZNF287, ZNF302, ZNF345, ZNF446, ZNF460, ZNF544, ZNF665, ZNF667, ZPBP, ZSCAN18

Down-regulated or lower (300):
NKX2-8, PPP1CB, RALBP1, ADAM10, GPR39, IER3, MVP, ZNF202, GIPC2, TSG101, SLC9D1, APEX1, FGD1, GSTM1, GPX1, FCAR, IGBP1, ATP6V1G2, RBBP6, EPHA2, SMG7, GPR35, OR12D2, APOBEC1, RARA,
WDCP, CD58, NPTX2, PGP, SPRED2, RNF8, MTMR2, XPO4, GOLGA2P5, TTC23, ANXA7, TONSL, BACE2, KCNK15, SRPK1, GIPC1, MTTP, ZDHHC3, RORB, URM1, ABI1, TMCC1, CENPA, SRSF7, TSPAN5,
PACS2, TSPAN3, FMO1, ZNF277, NF2, TUBA1A, SCNN1G, PRAF2, DHX35, CYP2F1, KLC1, UBA1, RNF32, C1orf35, USP14, PARG, ZNF142, CPLANE1, TMEM50A, FGF17, ATXN7L1, NADK, SLC6A6, STMN1, TRAPPC12,
SOX15, TIMP1, ANXA4, L1TD1, PREP, COASY, POMT2, CSK, CENPE, FHL2, EPHB2, SUMO2, CCDC88C, NPC2, UBASH3A, EIF3H, MORC1, MRM1, LRRC14, PPIF, UMPS, SMARCC1, A2M, FOXN2, RBM7,
FAAP100, LMO1, TIPARP, GREB1L, SLC38A12, TUFM, DMRT1, MLXIP, KAT5, LDLR, FAM149B1, GFPT1, DR1, CHCHD2, SETD2, ZSCAN12, WDR74, LMTK2, S100A12, ANKZF1, ENTPD2, TICAM1, SH3BP1, TEX28, SIRT4,
PADI4, CAPN10, MCM3AP, CDKN2B, TIMM9, GPATCH8, OSBPL2, SLC35A1, SLC38A1, GPKOW, ALDH3B1, RCHY1, KRT8P12, MOAP1, PRKCD, TCN2, SYMPK, UQCRC1, ASMT, CDC25A, PRKD2, CENPB, ELAC2, CHRNA6, MNMIP1,
SOX18, IFI30, POLRMT, STAMBP, SULT1A1, DELEC1, MEGF9, MBL1P, MEAF6, E4F1, SHPK, MAPKAPK2, PAFAH1B2, CHPF, HYAL2, ETV7, SLC35F2, NSL1, EVA1B, TAGLN, RNF126P1, SLC38A2, PCBP4, UBA3, SACK1E,
CCT5, IRGC, CERS4, LOC57399, HERC2P3, IP6K2, RHOF, MAB21L4, PANK2, KRT23, RABGGTA, LEPROTL1, NR2F6, DHRS11, SLTM, RPL23AP7, PTCH1, ZNF3, ECE1, ELL, SMCHD1, YES1, SLC35F6, ARHGEF11, NPR2,
MTIF2, UBAP1, SDC1, ACE, ARFIP1, PPM1G, HADHA, RBMS2, CTSC, JADE2, RPN1, PPP1R13L, SFSWAP, STX11, BZW1, ZBTB32, FOXL1, TUBG2, NPAS2, CCDC51, ITCH, RIOK3, GMEB2, IARS2, RBM25,
PSMA7, PPARD, NUP85, SPON2, RCAN3, APTX, TMEM94, ZMYND8, SYCP1, UIMC1, GDF15, CLCN6, POLR3F, LSM14B, ERGIC3, PSMB5, SPATA31C2, RYBP, LEFTY2, RNH1, XYLB, SCAP, DUSP12, SIDT2, CASKIN2,
CT55, CDC7, CHMP7, COX17, SNAPC3, BOP1, ERP29, TGFBI, NOS3, EFHD2, DPYSL2, SMNDC1, TMEM115, C3, CAD, STUB1, CAMK2G, MRPL2, SPHK2, SLC25A15, COIL, GABRG3, PAX9, SH2D2A, MAP4K4,
EMC7, CEMIP2, MYD88, EDF1, DENND5B, KRT18, DNM3, ARK2N, PDE6H, RNASE1, SERPINA1, BCOR, SMAD5-AS1, NPEPPS, PLXNA2, MAP2K6, CRYBA1, CEBPB, DPH2, TRAF4, TREX1, ACTR6, TMEM40, MRS2, MTERF4
